Organism: Rattus norvegicus
Source: Enrichr library TG GATES 2020
Set type: genes differentially expressed in rat or human cells and tissues after a compound
Resource: https://toxico.nibiohn.go.jp/english/

Genes (850):
Sprtn Cmtm8 Myo10 Tram1 Gpn2 Cdc26 Wtap Gkap1 Tbc1d25 Ammecr1l Prrc1 Nsrp1 Aen Hnrnpdl Swsap1 Ice1 Pdcl Lrrc17 Sowahc Wdr89 Aasdh Urad Rarb Oser1 Znrf1
Hivep1 Ptgr3 Fam32a Galm Mettl18 Arap1 Shq1 Osgin1 Akap11 Haus6 Bfar Vxn Sh3bp4 Cyp2u1 Zscan26 Golm1 Oard1 Bloc1s4 Rsad2 Gadd45a Mcl1 Mrpl40 Zfp874b Tbpl1 Naa60
LOC100911627 Ccng1 Zfp212 R3hcc1l C2h1orf52 Luc7l3 Abhd13 Actr6 H6pd Cebpz Arid1a Wdr53 Cnksr3 Macir Fem1c Chek1 Gpr146 Sptan1 Rabggtb Meis1 Tmem37 Pdk4 Elovl6 Atxn1l Ipmk
Pop1 Mterf4 Tmem177 Adgrl2 Klf11 Zbtb11 Raph1 P2rx7 Golph3l Stim2 Thumpd3 Tlk1 Nav2 Mb21d2 Rbm7 Rnf146 Ing3 Phf19 Mmgt2 Trim8 Atp8b4 Degs1 Anapc1 Slc31a2 Ythdf2
Zfp330 Asph Arl4a Egr1 Peli1 Helq Chd1 Riox2 Zmym5 Ermard Cldn25 Cars1 Foxh1 Igf2bp3 Zfp451 Nfe2l2 Srfbp1 Nup153 Ccnl2 C11h21orf91 Crebbp Sde2 Zfp518b Slc24a4 Zfp260
Mon1b Kmt5b Rnd3 Ubtf Gypc Lactb2 Hnrnpll Mettl15 Wwc1 Acvr1c Prmt9 Zdhhc23 Kat14 Cstf2t Mllt3 Med21 Armc1 Tyw5 Smg8 Rint1 Setd2 Usp6nl Ift70b Pelo Dyrk1a
Chtf18 Tbc1d31 Nr1i3 Slc30a1 Slx9 LOC100911806 Adipor2 Nr1i2 Mdm2 Tor1aip2 Tut1 Ifrd1 Ubap1 Vstm2l Rab17 Glyctk Trim2 Snx16 Mad2l1bp Hapstr1 Rhof Slc33a1 LOC102550246 Cenpv Trim54
Pop7 Lrif1 Cxxc5 Kdm2a Hamp Osgin2 Tmem150c Ascl2 Zkscan3 Vps33a Plpp6 Mppe1 Atg101 Ybey Sqstm1 Urb1 Mios Ctnnbip1 H1f0 Psph Ubap1l Pnisr Ptprc Tex10 Prr5
ZFP750 Siah2 Acvr1 Tab3 Dcaf6 CAT4 Stk38l Tmx4 Arid1b Nr2c1 Utp15 Nop58 Cilk1 Rxrg Zmat1 Hnrnpu Sh3bgrl2 Eppk1 Ythdf1 Mtmr10 Txndc16 Kmt2e Hspb1 Wdr26 Pdp2
Prss36 Pdf Dgcr8 Mplkip Zfp385a Ahctf1 Vmp1 Thap11 Sel1l Cyp17a1 Ptger3 St3gal1 Tom1l2 Ramac Get1 Lenep Trim11 Crebzf Vangl1 Rcan1 Usf2 Rabgef1 Zfp358 Hexim1 Phf3
Pgam5 Lysmd3 Plin3 Slc2a9 Cep57 Cep68 Ptrh2 Rundc1 Paqr7 Rybp Rbm33 Letm1 Slpi Msantd4 Zfp672 Foxa2 Zfp770 Ppp1r8 Zfp830 Arhgap42 Birc2 Rrs1-ps9 Ugt2b34 H1f6 Cul3
WDR20RT Fam220a Pald1 Dennd1b Suv39h2 Golt1b Champ1 Crybg2 Klf10 C1galt1c1 Proser2 Clpx Cinp Zfp180 Ildr2 LOC102554481 Trdmt1 Acin1 Coq10a Pbx3 Smndc1 Taf3 Ttc9c Ttc39b LOC684841
Zfp143 Fkbpl Trmt10c Appl1 Riok1 Fzr1 Llph MCHM2 LOC100365089 Kbtbd4 Chrna2 Slc6a9 Usp42 Luc7l1 Dyrk2 Lcmt2 Gemin5 Ube2i-ps4 Lancl1 Mcf2l Grwd1 Gramd2b Gpd2 Rabggta Frk
Uspl1 Penk Ttc17 Bet1l Dnajb6 Ftsj3 Trim25 Zbtb8a Arglu1 Purb Optn Slc2a5 Ccdc28b Zbtb39 Zfp292 Afmid Exo5 Zfp574 Ubn1 Fpgs Scnn1a LOC100912167 Nfe2l1 Arpc4 Scaf8
Rnf113a2 Ccdc51 Pabir1 Nck1 Adcyap1r1 Rab20 Acbd3 Fastkd3 Hsdl2 Irx1 Tardbp Pdp1 Tefm Slc35a5 Cenpl Prkci Mageh1 Zswim5 Det1 Xiap Zc3h4 Bag2 Itga1 Slc35a4 Krcc1
Ssh2 Pnliprp2 ZFP133-PS Alkbh4 Gtf2e2 Rtp4 C2h5orf22 Med7 Nxt2 Zup1 Ccdc127 Rnf151 Acsl3 Gclm Epg5 Tmem115 Kdm5c Tent4a Neurl2 C17h5orf24 Jun Tmem185b Nrg1 Ppp4r2 Timm17a
Zfp219 Fam8a1 Zfp688 Rnf19a Nup62 Bhlhe41 Tyw2 Zfp622 Wdr73 Usp1 Rictor Sin3a Wbp4 Arid2 Ero1b Pls1 LOC102554630 Pctp Phgdh Ubr2 LOC102552343 Gpr155 Mtf1 Bambi LOC102550606
Klf3 Rbm5 Blcap Sirt4 Mid2 Ankrd49 Sh3bp5l Vegfc Tada2b Zfhx4 Hps6 Dcaf5 Zkscan1 Nfx1 Lin52 Wrnip1 Ogt Rlf Rbm18 Anks1a Ctf1 Taf5 Hinfp Fam53b LOC685590
Rem2 Zhx2 Cdk13 Polr3d Spice1 Hnrnpl Bclaf1 GM10125 Eif1a Maml1 Tm2d1 LOC102546784 Zfp639 Fen1 Arhgef19 Trim47 Scaf1 Crcp Dhx8 Gtf2i Ddx42 Rrs1 Acbd4 Fpgt Zxdc
Ep300 Lrrc57 Utp3 Chd1l Wdr48 Cxcl10 Lrrc8d Slc38a3 Gucy1b2 Irs1 Rbl2 Rcbtb2 C10h1orf35 Igll2 Brat1 Syndig1 Slc25a46 Pspc1 Snx18 C13h1orf74 Zfp281 Cln8 Hlcs Prpf39 Dbr1
Polr1f LOC102547700 Rcan2 Inhbc Dusp19 Rbm15 Slc25a10 Aspa Mex3c GM44505 Gne Ccdc59 H3c1 Setd4 Ccnt2 Clcn3 Zrsr2-ps1 Spc24 Fbxo45 Zfc3h1 C2cd2 Cdc50b Me1 Slc35f6 Ddx20
Rnaseh2b Otud1 Anapc7 Cpxm2 Phlpp1 Gpcpd1 Mipol1 Cwc22 LOC100911506 Myom1 Ankh Tmem11 H4cl1 Anapc15 Rbm48 Kat6a Hnrnpa0 RGD1311745 Prxl2c Isg20 Them7 Utp25 Mettl16 Dedd2 Ppm1k
Tmem144 Zbtb6 Nr1d1 Casp8ap2 Mphosph6 Ca3 Nme6 Mzt1 RPS4L C5h1orf50 Minar2 Kin Usp48 Lims2 Zkscan5 Znhit2 Sar1a Adgrv1 Abt1 Qpctl Tbcc Exd2 MFAP1B MTERF1A Akr1c3l1
Arhgap5 Usp38 Paxbp1 Uaca Srsf10 Lyrm2 Asb8 Crb3 Cdadc1 Cggbp1 Ppil4 Pias4 Bag5 Limk2 Dhcr7 Uri1 Med31 Ift25 Etfbkmt Rab33b Phrf1 Lyst Rimoc1 LOC102555635 Lsm1
Cryl1 Fem1b Spdl1 Foxn2 Pias2 Lig3 LOC102552625 Abhd15 Tsc22d1 Dnajc30 Ak4 Nxt1 C19h19orf53 Csgalnact2 Snrnp27 Zbtb35 Arl15 Kbtbd3 Akap17a Slc39a10 Pdrg1 Xkr8 Brf2 Nolc1 Igfals
Nufip2 Commd2 B3gnt2 Gmeb2 Klhl42 Ppp2r5e Lig4 Pdia5 Tnrc6a Retsat Prkab1 Papola Parp16 Odf2 Fgfbp3 Fbxo6 Zfp955a Gmppb Pex13 FAM149B Lin7b Nectin3 Ripk2 Zfp654 St6galnac4
Bmyc Grb14 Nup54 Ints5 Hnf1a Snrpb2 Terf2ip Arhgap26 Sfpq Cgn Jade1 Blm Chrna6 Cnot4 Rbm39 Fam20c Mettl5 Cbll1 Siah1 Agpat2 Dedd Rps6ka5 Brcc3 Chmp1b Zfp619
Zfp410 Sephs1 Asb6 Zbtb9 Hmgn3 Dnaja3 Ncapg2 Meltf Ccdc66 Abcb1a Pogz Hdhd3 Dnajb1 Vezf1 Rbks Slc26a1 Pafah1b2 C7h8orf33 Rfxap Arrdc3 Tmem127 Tmem50b Armc9 Nphp1 Ppp1r21
Tmem248 Onecut1 Dao Syne2 Ppp2r2d LOC100909928 Arid4b Hcfc2 Harbi1 Hyls1 Slc29a1 Srsf6 Ly6al Vegfa Upf2 RGD1559600 N4bp2l2 Slc22a8 Tent5a Sema4g Zfp772 Slc67a2 Caap1 Pigx Alkbh1
Zfp787 Anapc10 Ggnbp2 Zfp629 Tp53bp2 Mri1 Inhbe Nfya Zfp386 Sigmar1 Smim12 Prorsd1 Rnf39 Nat8 Actn2 Gpatch4 Ampd2 Il1r1 Taf4 Ripk1 Cited2 Eef1e1 Plin2 Dnaaf9 Anks4b
Kctd6 Tssc4 Prr14l Tc2n Fbxo4 Zfx Hsd17b7 Rpf2 Snx11 Topors Rbbp6 LOC102546432 Kansl1 Dnase2b Pabpn1 Nedd4l Olr59 Limd1 Kti12 Pnrc1 Ccser2 Mzt2 Ppm1d Traf6 Rab3ip
Rtl6 Poc5 Bcl2l10 Polr3f Pard3 Ppip5k1 Whamm Lrp12 Fadd Klhl18 Cactin Tspyl4 Stx2 Mta3 Phospho2 Glyat Med1 Naa30 Ppp3cb Nip7 Id4 Ikzf5 LOC100910424 Smim20 Mier3
Ensa Otub2 Gpbp1 Coa7 Uba5 Rnf25 Cnot9 Kbtbd2 Rpp25l ZNF35 Atpsckmt Frs2 2510039O18Rikl Zcchc10 Mfsd2a Prkcz Riox1 U2af1l4 Cdk9 Zfp518a Hs6st1 Vma22 Rapgef4 Fbxo33 Foxa1
H2bc21 Vcpip1 Fbxo28 Zfp148 Plekhf2 Pigh Taf11l1 Abhd6 Pank2 Cbx8 Arl5a Eps8l2 Sac3d1 Btbd3 Plk2 Lrrc47 Dnajc12 Mrpl49 C6ORF47 Ythdc1 Cdkn2aip Fam222b Clec2d2l2 Rwdd3 Tiparp

Gene list: 6hr ethionine
